Organism: Homo sapiens
Source: Harmonizome dataset Tahoe Therapeutics Tahoe 100M Perturbation Atlas
Set type: drug perturbation
Association: gene-drug perturbation associations by differential expression of gene following drug perturbation
Measurement: gene expression by RNA-seq

Increased expression (100):
SPARC PODXL HSP90AA1 POTEF PTPN14 DCBLD2 CENPF CD44 HSP90AB1 TPM3 MSN KCNQ5 TRIO PBX3 EFNA5 RUNX1 NAV1 ASPH EGFR MAP1B CDH13 HDAC9 GLIS3 HIVEP3 TIMP2
FNDC3B CRIM1 FLNA CDK6 DCLK2 MBNL1 CACNA2D3 TEAD1 LAMC1 ITGA3 SPDL1 ASPM PLXNA2 PKM SMAD3 MCL1 DOCK5 SMC4 MPRIP FLNB HNRNPA2B1 VEGFC DST NEK7 PTK2
MYH9 PHLDA1 SON EIF2AK2 KIAA1549L SET XKR6 TFPI NCOR2 ANKRD11 DIAPH3 RNF144A PFN1 ITPR3 SLC39A11 SUCNR1 ZSWIM6 RRM2 PITPNC1 FAT1 PPFIBP1 DGKG NOTCH2 BAZ1B AGAP1
ASAP2 TPM1 INTS6 OAS3 PRKCA PDLIM5 LAMB1 MAP4K4 VCL SDCCAG8 ITGA2 DDX60L KPNA4 PCBP2 L1CAM EIF4G1 FNIP2 IFI44L RAD51B FOSL1 WWTR1 IL1RAPL1 MACF1 ANO6 RERE

Decreased expression (100):
- HSPA5 (heat shock protein family A (Hsp70) member 5)
- VIM (vimentin)
- IGFBP3 (insulin like growth factor binding protein 3)
- TMSB10 (thymosin beta 10)
- PTMA (prothymosin alpha)
- HSP90B1 (heat shock protein 90 beta family member 1)
- S100A6 (S100 calcium binding protein A6)
- AHNAK (AHNAK nucleoprotein)
- SERPINE1 (serpin family E member 1)
- AKAP12 (A-kinase anchoring protein 12)
- CANX (calnexin)
- THBS2 (thrombospondin 2)
- CSTB (cystatin B)
- SERPINE2 (serpin family E member 2)
- LOX (lysyl oxidase)
- HLA-B (major histocompatibility complex, class I, B)
- P4HA2 (prolyl 4-hydroxylase subunit alpha 2)
- LOXL2 (lysyl oxidase like 2)
- FBN1 (fibrillin 1)
- LMNA (lamin A/C)
- CAVIN1 (caveolae associated protein 1)
- S100A10 (S100 calcium binding protein A10)
- SCD (stearoyl-CoA desaturase)
- SOD2 (superoxide dismutase 2)
- COL3A1 (collagen type III alpha 1 chain)
- COL1A2 (collagen type I alpha 2 chain)
- RABGEF1 (RAB guanine nucleotide exchange factor 1)
- UBC (ubiquitin C)
- TPT1 (tumor protein, translationally-controlled 1)
- DLG1 (discs large MAGUK scaffold protein 1)
- GAPDH (glyceraldehyde-3-phosphate dehydrogenase)
- KCNMA1 (potassium calcium-activated channel subfamily M alpha 1)
- SQSTM1 (sequestosome 1)
- SH3BP5 (SH3 domain binding protein 5)
- INSIG1 (insulin induced gene 1)
- IRF2BP2 (interferon regulatory factor 2 binding protein 2)
- CALR (calreticulin)
- KDM3A (lysine demethylase 3A)
- HLA-E (major histocompatibility complex, class I, E)
- RAB1A (RAB1A, member RAS oncogene family)
- OGA (O-GlcNAcase)
- ELL2 (elongation factor for RNA polymerase II 2)
- FTL (ferritin light chain)
- GARS1 (glycyl-tRNA synthetase 1)
- TMSB4X (thymosin beta 4 X-linked)
- MT2A (metallothionein 2A)
- MDM2 (MDM2 proto-oncogene)
- LMAN1 (lectin, mannose binding 1)
- GOLGA2 (golgin A2)
- MXI1 (MAX interactor 1, dimerization protein)
- SH3KBP1 (SH3 domain containing kinase binding protein 1)
- EIF1 (eukaryotic translation initiation factor 1)
- S100A4 (S100 calcium binding protein A4)
- ABI3BP (ABI family member 3 binding protein)
- CCND1 (cyclin D1)
- SLC5A3 (solute carrier family 5 member 3)
- RRBP1 (ribosome binding protein 1)
- IFIT3 (interferon induced protein with tetratricopeptide repeats 3)
- GNAS (GNAS complex locus)
- P4HA1 (prolyl 4-hydroxylase subunit alpha 1)
- TM4SF1 (transmembrane 4 L six family member 1)
- SLC38A1 (solute carrier family 38 member 1)
- GFPT1 (glutamine--fructose-6-phosphate transaminase 1)
- MYL12A (myosin light chain 12A)
- MARCKS (myristoylated alanine rich protein kinase C substrate)
- PJA2 (praja ring finger ubiquitin ligase 2)
- GOLGA4 (golgin A4)
- RNF168 (ring finger protein 168)
- ZBTB20 (zinc finger and BTB domain containing 20)
- IQGAP1 (IQ motif containing GTPase activating protein 1)
- LIMS1 (LIM zinc finger domain containing 1)
- ANXA2 (annexin A2)
- SLC25A37 (solute carrier family 25 member 37)
- HLA-C (major histocompatibility complex, class I, C)
- ABCA1 (ATP binding cassette subfamily A member 1)
- AFF4 (ALF transcription elongation factor 4)
- CD99 (CD99 molecule (Xg blood group))
- ERRFI1 (ERBB receptor feedback inhibitor 1)
- SPAG9 (sperm associated antigen 9)
- ARF1 (ARF GTPase 1)
- ARPC2 (actin related protein 2/3 complex subunit 2)
- BTG1 (BTG anti-proliferation factor 1)
- IFIH1 (interferon induced with helicase C domain 1)
- SEC31A (SEC31 homolog A, COPII component)
- HIP1 (huntingtin interacting protein 1)
- ARL6IP1 (ARL6 interacting reticulophagy regulator 1)
- WDFY1 (WD repeat and FYVE domain containing 1)
- ARHGEF10 (Rho guanine nucleotide exchange factor 10)
- CYLD (CYLD lysine 63 deubiquitinase)
- ATP1B1 (ATPase Na+/K+ transporting subunit beta 1)
- HDLBP (high density lipoprotein binding protein)
- TPM4 (tropomyosin 4)
- TAX1BP1 (Tax1 binding protein 1)
- HILPDA (hypoxia inducible lipid droplet associated)
- COL5A2 (collagen type V alpha 2 chain)
- IFI16 (interferon gamma inducible protein 16)
- PIK3C2A (phosphatidylinositol-4-phosphate 3-kinase catalytic subunit type 2 alpha)
- CD63 (CD63 molecule)
- SLC39A14 (solute carrier family 39 member 14)
- MRPS6 (mitochondrial ribosomal protein S6)

Gene list: Aliskiren_A-172
Aliskiren perturbation in A-172 cell line (Tahoe Therapeutics)
